Organism: Homo sapiens
Source: Harmonizome dataset LINCS L1000 CMAP CRISPR Knockout Consensus Signatures
Set type: gene perturbation
Association: gene-gene associations by differential expression of gene A following perturbation of gene B
Measurement: gene expression by L1000 assay

Increased expression (248):
CEMIP, MBOAT7, SERPINB2, TNNT1, DHRS2, DEFB1, CFD, PEG3, LAMB1, MT1X, FST, PEG10, NFATC3, FCGBP, OLFML3, CA12, S100A10, SERPINF1, SPON2, SGCE, ACTA1, TXNIP, RNASET2, FGFBP1, F2RL1,
SLN, KRT5, IL1R1, HAL, RTN2, TUBB2A, SCG5, LAMA2, THBS2, RHOBTB3, OSR2, SNAI2, SCN3A, DLK1, FEZ1, DKK1, HOXC6, RAB11FIP1, PKIA, KRT19, MT1F, SST, IGF2BP3, CACNA1A, ASS1,
PDGFRA, AP3S1, DCN, TFPI2, ZC2HC1A, SLC35G2, GAP43, DPYSL2, SRPX, HSPB1, ISG15, CALB1, CSTA, DSP, DMAC2L, ACTA2, TYRP1, PENK, PHLDA1, KRT14, UBE2E3, PXMP2, CRYAB, FABP5, L1CAM,
KLF10, AKR1B10, CALML3, IGFBP5, GNAI1, CHGB, S100A14, CLTB, NID1, INAVA, KRT1, MEN1, PERP, TNNC1, HSD11B2, MAMLD1, S100A7, TUBB2B, SERPINA5, KLF6, FAM3C, SPINK4, MMP1, FKBP1B, THBS4,
PPFIBP1, C14orf132, ZC3HAV1, LY6D, NMU, MB, IFI6, MX2, MXRA5, MAB21L1, ADD3, CXCL12, GAS7, LCN2, CKM, FGFR1, PLCB1, S100A8, ZFPM2, PCOLCE2, PLK1, PBK, ACTG2, KLHDC8A, HTRA1,
SPINK1, TAGLN3, CXCL8, CDK1, MYL2, RGS17, TNFRSF10B, ZNF652, EXOSC4, GNG4, MYL1, CARHSP1, MT1HL1, ID3, RAMP1, MT1G, PKP1, PIGP, CRABP2, INA, IKZF1, SHCBP1, TIMM22, CCL20, DPT,
COMMD8, DBN1, CDKN3, MATN2, LASP1, GUCY2C, ATP2A3, MMP16, MARCKS, TNNC2, NSG1, HOMER1, IL1B, NPIPB3, GRIK2, IFITM3, ECM1, CD99, STATH, MT1E, MT1H, HS2ST1, TMEM70, SYNE3, MUC5B,
LEFTY1, TCN1, CRYBG3, SERPINH1, LORICRIN, ID4, SCGB2A1, FAR2, NR0B1, SPRR1B, PCOLCE, NRCAM, AGPAT5, EMX2, SERPINB5, COQ8A, ANXA9, ELOVL4, NT5E, RPS5, DEFA5, COL2A1, LAMA4, OSBPL3, BPIFA1,
NREP, THY1, TENT5A, APOD, TXLNA, NEFM, ANGPTL2, PITX3, ANXA4, YBX3, MT1M, GLOD4, KLK5, SPRR1A, SFN, CAMK2N1, KRT10, CDHR1, NPTX1, DOK5, CARMIL1, TOX, HOXC4, GULP1, SYT17,
FABP7, E2F2, RECK, ACAN, UCP2, KRT2, AKR1C2, KRT6A, HPRT1, ORMDL2, CNTN1, RPS4Y1, DGKA, LRRC40, MUC2, HAS2, ENOPH1, SLC2A5, DHRS1, KLHL41, GMDS, APOB, TPGS2

Decreased expression (250):
DNAJA3, LTF, MAP7, KRT18, SOX9, NPY1R, TCIM, LRIG1, TGM2, GALNT7, BAMBI, RGS1, GUCY1A1, CSF2RB, BASP1, PLAAT3, HMG20B, SSBP2, CXCL13, C5AR1, CXCL9, RARRES1, SLC4A4, ERG, AZGP1,
GIMAP4, GRIA2, LIMCH1, RGS5, LXN, MGP, ENPP4, ANXA3, ABLIM1, CLEC7A, CTBP2, VWF, ACP5, TACSTD2, MCOLN1, UGT2B28, CDH3, PBX1, CASK, STOM, ZDHHC6, GCK, SPINT2, GBP1, H2AC6,
BHLHE41, PNPLA6, LDLRAP1, GIMAP6, SORBS2, CLU, DOCK9, AUTS2, NME4, TIE1, NR2F1, CCL19, SAMSN1, MANSC1, RNASE1, ABCC4, C1orf115, CXCL10, FIS1, IL7R, ADGRF5, TRIP6, APOLD1, H1-2, NUDT9,
ELOVL5, EFNB2, DYSF, FBN2, DGKZ, NME3, LGR5, SCD, TBX3, GPC4, TNS1, PLXNC1, CEACAM1, RFNG, PLPP2, CADPS2, PLOD2, CDK18, SH3BP4, LONP1, IDO1, RAB20, GCLC, SIDT2, MNDA,
FCER1G, ZBTB18, CST7, PRKCZ, MALL, UPF3A, MS4A4A, TBC1D4, CD320, FBP1, KAZN, LDLRAD4, TYMP, MICAL2, CYB561, SCD5, FABP4, DDR2, STXBP2, GREM1, ADAMDEC1, FBXL5, OLFM4, TFEC, RBM34,
CD52, AQP1, PLA1A, TNC, MYH11, PTK2, ECHS1, PMP22, EPHB4, PLAAT4, BCL2A1, TPD52, KIF5B, SAT1, IRS2, BGN, VLDLR, CDH5, MXI1, PCK1, EDRF1, NACC2, FGR, SLC5A6, NPL,
TLN1, RIN2, PIR, KDM5A, TARP, TSC22D2, KRT17, HSD17B6, INTS3, PSPC1, STAP2, FOSB, P4HTM, CCL4, DENND5A, GOLM1, GZMK, DYNC1H1, FASN, AMD1, KANK1, SELL, SEC14L1, GLYR1, PLXND1,
AMACR, PCDH17, LY75, TENT5C, CYBB, IGSF6, PLA2G7, TP53, DAAM2, MERTK, INSR, VEGFC, FCGR3B, NR1H3, FMO3, GRWD1, MSN, GDF15, MYO6, NCF4, SLTM, BST2, ECE1, A2M, CYP1B1,
ARPP19, NUMA1, RAPSN, RABEP2, CLDN4, USP48, ZBTB38, MTARC2, SLC44A4, ABCF3, PINK1, ADIRF, JMJD6, MMP9, PHGDH, CDC42BPB, CCPG1, TSPAN8, CYP27A1, CYP4F3, PAM16, GABRE, TNIK, JUND, GZMA,
MICU2, HSD11B1, SLC22A4, ICA1, SPARCL1, SLC38A6, FEM1B, WARS1, THAP11, RALB, CACNA1D, FGF13, STC2, TRAPPC3, PLA2G4C, KRT7, CHN1, H1-0, SPINK2, GOLGA4, PDK3, SLC7A7, EXOC7, IRF2, HECA

Gene list: ALDH1A3
aldehyde dehydrogenase 1 family, member A3. This gene encodes an aldehyde dehydrogenase enzyme that uses retinal as a substrate. Mutations in this gene have been associated with microphthalmia, isolated 8, and expression changes have also been detected in tumor cells. Alternative splicing results in multiple transcript variants. [provided by RefSeq, Jun 2014] (NCBI Entrez Gene Database, 220)
Link: https://ncbi.nlm.nih.gov/gene/220
